Organism: Homo sapiens
Source: Harmonizome dataset Tahoe Therapeutics Tahoe 100M Perturbation Atlas
Set type: drug perturbation
Association: gene-drug perturbation associations by differential expression of gene following drug perturbation
Measurement: gene expression by RNA-seq

Increased expression (100):
COL11A1, IMMP2L, ERBB4, VIM, COL5A2, CADM2, CDH6, PCLO, GPC3, CTNNA2, HNRNPA2B1, CTNNA3, ADGRL2, PCDH9, CDH10, PTMA, HS3ST5, HSP90AB1, HDAC9, HCN1, NPAS3, PABPC1, DST, TRPS1, TRIO,
ITGAV, TENM3, FNDC3B, HSPA5, ADGRV1, PEG10, PPP1R12A, THBS1, ZEB2, RERE, UACA, HSP90B1, GALNTL6, ZNF292, ADGRL3, RALGAPA1, LRRC4C, ROBO1, PLPP1, SEMA3C, SMYD3, SLIT2, SEMA3A, NCAM2, MACF1,
COL3A1, ITGB1, RBMS3, GULP1, CSMD3, ANKRD12, HNRNPU, TNRC6B, UTRN, IGF1R, RAPGEF2, IGF2BP3, SNX6, ANKRD33B, SYT1, NEBL, SPAG9, TMSB10, ZFAND3, MYO10, TENM2, LAMC1, DOCK5, MAML2, PHF3,
ZNF385D, SRP54, COL1A2, SBF2, BACH2, MEIS2, RAD51B, PDE4D, ARL6IP1, TTC28, KIF5B, RAB2A, TOP2A, PRELID2, PCDH7, SET, RAI1, CSDE1, MAP4, AKAP9, PCBP2, STRN3, SMURF2, SRPK2, METAP2

Decreased expression (100):
GAPDH ATP5F1B POTEF POLR2A ELF2 RPLP1 ATP6V0C CITED2 RPL39 ACSL3 NFKBIA MAP1LC3B KDM5B RPS20 PER1 MDK RPS15 ADGRG6 CKAP2 CYB5R3 PPDPF SUPT16H ZFP36 TSC22D2 ASTN2
RPL35 RPS5 H1-10 YBX1 RNASEH2A PPP1CC SNX3 CDC20 ACTN4 RPL32 BTG3 RBM3 DYNC1LI2 GPX1 RNF149 MRE11 MKI67 RIGI RNPS1 BRPF3 PLP2 RPL34 H2BC5 GABARAP HECTD4
DROSHA SYDE2 NGFR EIF3D TCERG1 UBB TUBB2A ZFP36L1 ITGA5 DKC1 PSMA2 CRKL ACTN1 ZNF106 GPN3 KIF21A COX5A ASXL2 QPRT KLHL24 OSR2 PHB2 TARS1 VBP1 CDK17
RPLP0 MFGE8 RPL17-C18orf32 MARCKS RPL38 FSCN1 CFAP20 NELFA GART GADD45B SVIL IFIT2 PELP1 CKB COQ10B MAPK1IP1L TMEM230 PTBP1 AREL1 SLC6A4 PIGT MRPS24 HDIP1 NHEJ1 LDLRAD4

Gene set: Omeprazole_NCI-H661
Omeprazole perturbation in NCI-H661 cell line (Tahoe Therapeutics)
